Organism: Homo sapiens
Source: Harmonizome dataset NIBR DRUG-seq U2OS MoA Box Gene Expression Profiles
Set type: drug perturbation
Association: gene-drug perturbation associations by differential expression of gene following drug perturbation
Measurement: gene expression by RNA-seq

Increased expression (361):
RPL3, RACK1, NPC2, SQSTM1, ITM2C, EEF1D, MRPL13, RPS2, FTL, GDF15, GPX4, ATF4, FTH1, RPL19, SERF2, RPLP2, RPL13A, RPS4X, MYL12A, HDAC5, RPL15, NNMT, ID3, RPL8, PRDX5,
RPL4, EIF1, CDPF1, NUPR1, NFKBIA, TIMP1, RPL23, BEX2, RPLP1, RPL10A, YPEL3, TPT1, FDFT1, LTB, VIM, RPS11, LRP10, ID1, RPL27A, GRN, RPL5, TMSB10, RPS9, RNASEK, RPS8,
CEBPD, RPS24, EIF3L, GABARAP, RPL28, EGFL7, CLPTM1L, SFTPA2, RSL24D1, RPL32, DDIT4, RPL11, RPS18, RPL7A, RPL12, RPL31, TNIP1, IGFBP7, RPL29, RPL9, RPL7, CSNK2B, RPS19, WDR45, NOP53,
EEF1A1, RPS6, RPL26, NBEAL1, COX4I1, TMEM45A, UBA52, TRAPPC6A, SLC1A5, AVPI1, PCK2, FDPS, SAA2, MYL12B, MIMS2, TMEM219, GNAS, EIF3F, RPL38, RPS10, FBXW5, RFNG, RPS15, BLVRB, HINT2,
RPL18, MAGED2, RPL37, MCRIP1, OPTN, MIF4GD, ATP6V0B, RPS13, SREBF2, PFDN5, RPS3A, HLA-A, RPS27A, SLC25A39, EIF3K, SURF1, SEC14L2, ABHD4, RELB, SUN3, GNG11, TMEM134, SCAND1, NAXE, RPS5,
DHRS3, RPL18A, BEST1, AKR1A1, RPL36, BBC3, ARRDC1, MSRB2, ALKBH7, NDRG1, COX6B1, SCG5, CD9, JDP2, TNF, SHMT2, COMMD6, IL6, ETHE1, CST3, CEBPB, HLA-B, SMIM29, GABARAPL1, SLC3A2,
RPL6, FAU, SLC48A1, PLLP, ERGIC3, COX7C, ETNK2, ECI1, NR4A3, HLA-C, CD59, IGBP1, WIPI1, UBXN1, KLF2, MAFK, ANAPC16, RPL22, ORAI3, PLK3, SH3D19, NDUFB4, ACTA2, PIK3IP1, WBP2,
ZER1, MZT2B, DHCR7, SCD, NMRK1, LGALS3, CCND2, PPP1R15A, SNAPC1, RPS3, RPL34, BCL2L1, PHGDH, SERINC3, RPL35, KISS1, GSTP1, IL4I1, RABAC1, ZMAT3, CLEC11A, TSC22D3, CLDN1, SAT2, SLC25A5,
RHBDD2, RPS15A, GMFG, TXNRD1, B2M, GRINA, SLFN5, MRPL51, UBXN6, EEF1G, DDIT3, FOXO1, SLC25A6, BIRC3, CD63, TNFRSF12A, ABCA3, PGLS, LAMP1, KLHL5, PNRC1, PPP3CA, TNNI3, GOLT1A, RPSA,
ABTB1, PIP4P1, TMBIM6, ERG28, RPL27, CYFIP2, EIF4EBP1, EPAS1, MRPS15, POLD4, EIF3H, EDA2R, CTTN, UBALD2, TOM1, TPRG1L, CYSTM1, TLE5, HEXA, FURIN, SYF2, EIF3D, FUCA1, REEP5, NOXA1,
GOLGA7B, ATP5MC2, TMEM59, MZT2A, RPS7, PLXNB2, HS1BP3, RPL14, SPACA9, AURKAIP1, TRAF1, RPS27, NATD1, CYGB, PRAF2, RIOK3, ITM2B, EEF1B2, DDOST, GPR176, CFLAR, APRT, LTBR, DBI, MAP1LC3B,
ACTR1B, GALNT9, ERCC1, CTSD, HEBP2, IER2, TMEM101, CASP4, ABCC3, MSMO1, VMP1, CTDSP1, FRG2C, CHKA, NDUFAF3, PLCD3, IGSF11, MPG, RNASEH2A, CCDC142, TM7SF3, PHC2, NBDY, POMGNT1, GRHL3,
BEX4, TCIM, MYO1F, LMBR1, INSL4, KLHL21, BLOC1S1, VAT1, SORT1, ACD, LSR, PTP4A3, RAB5B, FKBP9, CUTA, VEGFB, NACA, ZSCAN4, TMEM59L, COX6A1, INPP5D, CTSF, NR4A1, RAPGEF3, ZNHIT1,
NQO1, NFKBIE, TMOD1, ITGB5, SSR4, ITGA3, IGFL1, FOXO4, STX16, TTLL3, SAA2-SAA4, IL32, CHPF, C12orf57, UXT, RPS27L, THNSL2, RPL36AL, SLC41A3, OSER1, TXNIP, ASNS, SLC43A2, WASF2, GIT1,
FASN, NINJ1, HPS1, HTRA1, INSIG1, RPS16, RNF185, MROH8, CDKN1C, SERINC2, TMEM187

Decreased expression (448):
RRM2, CENPM, JPT1, HNRNPD, KRT75, COTL1, DHRS2, REXO2, TPI1, CPA4, TUBB, STMN1, SRMS, TFDP1, GLS2, THY1, MYEOV, NF2, PDXK, TPM1, HSP90AB1, UBE2C, TUBB4B, CALB2, CENPX,
HNRNPAB, DTYMK, MCM3, FHL2, KRT17, SDF2L1, ENO1, MRPL14, SRSF2, LSM7, TMSB4X, PRDX1, RBM3, PMF1-BGLAP, CCT7, MARCKSL1, NDUFAF8, EIF6, PDLIM1, TGM2, RAN, GINS2, PCLAF, MYBL2, MTCH1,
TAGLN, MRPL12, DNAJC5, ATP5MC1, CCNE1, MYL6, KRTAP2-3, RANBP1, SERPINE1, SNRPB, CYCS, HNRNPA2B1, EIF3B, BIRC5, HNRNPDL, KCNMA1, SLC25A21, CDK4, ECHS1, HSPA1A, SRSF3, MTHFD1, UQCC2, EIF5AL1, NME1,
BOP1, XRCC6, PHF19, TUBA1B, DNAJB1, CALR, TIMM13, PGK1, ATOX1, TK1, LOC112694756, EDN2, L1CAM, FKBP4, PSMC3, PTMA, ANXA2, SFPQ, E2F1, PSMD2, CSE1L, SNRPA, TGFBI, MCM7, TRAP1,
MCM6, POP7, S100A2, NHP2, NES, PSMD8, CCL26, MELK, POLR3K, NT5DC2, RFC2, FUS, RRP36, RBM14-RBM4, CALM2, FEN1, SERPINH1, TMEM109, NUP62, CRABP2, KPNB1, SNX5, LDHA, SNRPC, PSMD3,
OAZ1, VPS72, PLOD1, DTL, MAGED1, DCTPP1, USP5, PFDN1, LINC02762, TIMP3, NTMT1, TUBG1, TEDC2, KRT8, AP2M1, AURKB, ZCCHC17, PPIE, PDZD2, CAV1, PPM1G, CCNI, PDLIM2, DPYSL3, DNAJA1,
PRPF31, CNN1, HDLBP, FRMD5, DENR, DYNLL2, HNRNPC, PPIF, TOMM5, SRSF7, HDGF, EDARADD, HSPB1, SDC1, WNT11, SUMO2, AP2S1, MICALL1, IPO5, HSPBP1, HNRNPU, CMSS1, NOLC1, POLR2H, YBX1,
CNN3, ITGAE, HSPE1, NPPB, SAC3D1, ACOT7, ANXA6, NPM3, PAICS, CREB3L1, MED10, TUBA4A, NME4, NCS1, DNAJC9, TUBA3C, KIF2C, LOXL1, BZW2, HRCT1, ELAVL1, SNRPG, SIVA1, HSPA5, CAPN2,
POTEF, MAGEA1, CDC45, MRPL41, HAUS8, PRELID1, TRIP13, EIF4G2, XPO1, NOL12, USP39, AP1M2, PDLIM7, COX8A, CCDC85B, ZWINT, HSPD1, LMNA, CENPN, CAVIN1, MTFR2, SYTL3, KRT10, TIMM23, CA12,
CDC25A, POLR2I, GPATCH4, JUN, CLPB, CDC6, CCT2, SLC25A10, NFATC2IP, GSTM4, RAD51, IPO4, RBM10, CLDN4, MCM4, SUV39H1, GNPDA1, EIF3I, TCF19, CYREN, PRPF4, ADAMTS6, CLMB, CENPV, CCBE1,
AMPH, COL1A1, ANP32B, CCT6A, EEPD1, LMCD1, FOXD1, EEF1A2, PDLIM4, CXCL14, ZNF346, HACD3, HIRIP3, TMED9, KIF5B, ERH, ILF2, POLA2, ESPL1, DEF8, ANAPC5, MRS2, PLEKHG3, DUSP9, NDUFB10,
AHSA1, CDCA4, MRPS11, TUBB2B, BCL7C, POLR1B, PARP2, PRDX3, DYNLL1, SAE1, RTCB, MCM5, KCNJ3, TGFB2, PARK7, BID, HNRNPA1, KRT15, KIF20A, TOP2A, DNMT1, DCBLD2, TRPM2, CXXC5, RNPS1,
EFR3B, SCO2, CCT3, PSMB5, MYBBP1A, PSMD11, GINS4, MAGEA3, NTHL1, PAFAH1B3, CBX1, DDX56, ADRM1, MRPL30, ARHGAP10, RPN1, ARL4C, SNRNP25, PPP4C, CSDE1, TRIM28, MAP1B, HAPLN3, NCAPH2, EIF2S1,
ORC6, PKM, HRNR, PSMC3IP, PRPF19, C19orf25, TYMS, PBK, GEMIN4, CBX2, ERLIN1, CHD1L, SFXN2, MN1, LRPAP1, SMG9, SAFB, PTGES2, CENPO, RRP12, ESYT1, IQCC, RAB15, APOBEC3B, NAP1L4,
BMS1, FANCD2, DYSF, TLN2, FANCA, KRT14, ENO2, POLD1, POLR1A, STIP1, MICOS10, MMACHC, LAGE3, TACC3, PUF60, CAMK2N1, CCT5, TAGLN2, WDR5, NUP188, KDM1A, FHOD1, RRP7A, CNOT9, UCK2,
NCAPH, BCCIP, CRELD2, IMP4, ASIC1, RUNX1, BNC2, PRPF8, WDR18, NOP56, CCDC80, GNB1L, TNS1, CKS1B, WDR76, STRA6, MYDGF, SFXN5, FLNC, EPHB2, ACOD1, PFKM, NUDC, BMP4, PLAUR,
SNU13, RPL22L1, PGAM5, CDT1, DNAJC8, CDA, BDH1, CDCA3, IFRD2, BABAM2, UNC13D, ARRB1, ARF3, KCTD14, MAP7D1, KRT80, NPLOC4, SPATA33, PACSIN3, SELENOW, THOP1, KLK6, PPP1CC, GPX8, MCM10,
MPRIP, FGF1, MEX3A, CALM1, YWHAQ, SZRD1, CAMK1, CCND3, MLEC, PRIM1, RTF1, POLE, SPC25, KREMEN2, TXNL4A, CHAF1B, TPST1, DSN1, RTEL1, PFKP, ANAPC7, GALNT17, CHAF1A

Set: BB-09-GD09_10uM
Dose=10uM, Sunitinib targeting PTK2B, RET, FGFR3P1 (Novartis, 5329102)
Link: https://pubchem.ncbi.nlm.nih.gov/compound/5329102
